Organism: Homo sapiens
Source: Harmonizome dataset Tahoe Therapeutics Tahoe 100M Perturbation Atlas
Set type: drug perturbation
Association: gene-drug perturbation associations by differential expression of gene following drug perturbation
Measurement: gene expression by RNA-seq

Increased expression (100):
- HSP90B1 (heat shock protein 90 beta family member 1)
- NDRG1 (N-myc downstream regulated 1)
- PABPC1 (poly(A) binding protein cytoplasmic 1)
- TSC22D2 (TSC22 domain family member 2)
- HSPA5 (heat shock protein family A (Hsp70) member 5)
- FNDC3B (fibronectin type III domain containing 3B)
- ASPH (aspartate beta-hydroxylase)
- FN1 (fibronectin 1)
- GRB10 (growth factor receptor bound protein 10)
- HSP90AB1 (heat shock protein 90 alpha family class B member 1)
- FAM13A (family with sequence similarity 13 member A)
- SLC38A1 (solute carrier family 38 member 1)
- EEF2 (eukaryotic translation elongation factor 2)
- NAMPT (nicotinamide phosphoribosyltransferase)
- TRIO (trio Rho guanine nucleotide exchange factor)
- ELL2 (elongation factor for RNA polymerase II 2)
- FHIP1A (FHF complex subunit HOOK interacting protein 1A)
- GBE1 (1,4-alpha-glucan branching enzyme 1)
- APLP2 (amyloid beta precursor like protein 2)
- LAMC2 (laminin subunit gamma 2)
- NPM1 (nucleophosmin 1)
- PCBP2 (poly(rC) binding protein 2)
- ARRDC3 (arrestin domain containing 3)
- VEGFA (vascular endothelial growth factor A)
- RNF145 (ring finger protein 145)
- ERO1A (endoplasmic reticulum oxidoreductase 1 alpha)
- MAL2 (mal, T cell differentiation protein 2)
- KDM6A (lysine demethylase 6A)
- KMT2E (lysine methyltransferase 2E (inactive))
- HNRNPDL (heterogeneous nuclear ribonucleoprotein D like)
- FTH1 (ferritin heavy chain 1)
- RLF (RLF zinc finger)
- GOLGA4 (golgin A4)
- TFG (trafficking from ER to golgi regulator)
- CCNL1 (cyclin L1)
- DYRK1A (dual specificity tyrosine phosphorylation regulated kinase 1A)
- RBPJ (recombination signal binding protein for immunoglobulin kappa J region)
- GPRC5A (G protein-coupled receptor class C group 5 member A)
- ADAM9 (ADAM metallopeptidase domain 9)
- CALR (calreticulin)
- QKI (QKI, KH domain containing RNA binding)
- GFPT1 (glutamine--fructose-6-phosphate transaminase 1)
- MARCHF6 (membrane associated ring-CH-type finger 6)
- EZR (ezrin)
- BHLHE40 (basic helix-loop-helix family member e40)
- EEF1G (eukaryotic translation elongation factor 1 gamma)
- ELF3 (E74 like ETS transcription factor 3)
- TNFRSF10D (TNF receptor superfamily member 10d)
- ABTB2 (ankyrin repeat and BTB domain containing 2)
- HNRNPA1 (heterogeneous nuclear ribonucleoprotein A1)
- COPA (coat protein complex I subunit alpha)
- DSCAM (DS cell adhesion molecule)
- BNIP3L (BCL2 interacting protein 3 like)
- SREK1 (splicing regulatory glutamic acid and lysine rich protein 1)
- TBL1XR1 (TBL1X/Y related 1)
- YTHDC1 (YTH N6-methyladenosine RNA binding protein C1)
- SEC23A (SEC23 homolog A, COPII component)
- UBA6 (ubiquitin like modifier activating enzyme 6)
- CCNY (cyclin Y)
- DCBLD2 (discoidin, CUB and LCCL domain containing 2)
- IGFBP3 (insulin like growth factor binding protein 3)
- ALCAM (activated leukocyte cell adhesion molecule)
- CSDE1 (cold shock domain containing E1)
- CTNNB1 (catenin beta 1)
- SUCO (SUN domain containing ossification factor)
- DDIT4 (DNA damage inducible transcript 4)
- ZNF292 (zinc finger protein 292)
- NUP58 (nucleoporin 58)
- RTN4 (reticulon 4)
- LDHA (lactate dehydrogenase A)
- FLNB (filamin B)
- NPEPPS (aminopeptidase puromycin sensitive)
- CD109 (CD109 molecule)
- SPTBN1 (spectrin beta, non-erythrocytic 1)
- ANXA2 (annexin A2)
- PTK2 (protein tyrosine kinase 2)
- RBM39 (RNA binding motif protein 39)
- SLMAP (sarcolemma associated protein)
- SLC2A1 (solute carrier family 2 member 1)
- MXD1 (MAX dimerization protein 1)
- WAC (WW domain containing adaptor with coiled-coil)
- MBOAT2 (membrane bound glycerophospholipid O-acyltransferase 2)
- RYK (receptor like tyrosine kinase)
- SF3B1 (splicing factor 3b subunit 1)
- AZIN1 (antizyme inhibitor 1)
- HSPA9 (heat shock protein family A (Hsp70) member 9)
- ATP1B1 (ATPase Na+/K+ transporting subunit beta 1)
- NPTN (neuroplastin)
- YBX1 (Y-box binding protein 1)
- PTPRJ (protein tyrosine phosphatase receptor type J)
- MATR3 (matrin 3)
- CLIP4 (CAP-Gly domain containing linker protein family member 4)
- ZFAND3 (zinc finger AN1-type containing 3)
- NFKBIZ (NFKB inhibitor zeta)
- PUM1 (pumilio RNA binding family member 1)
- DIAPH1 (diaphanous related formin 1)
- HELZ (helicase with zinc finger)
- TRA2A (transformer 2 alpha homolog)
- MIER1 (MIER1 transcriptional regulator)
- EIF3A (eukaryotic translation initiation factor 3 subunit A)

Decreased expression (100):
- TMSB10 (thymosin beta 10)
- IFI27 (interferon alpha inducible protein 27)
- ITGA2 (integrin subunit alpha 2)
- ACTG1 (actin gamma 1)
- FBXO32 (F-box protein 32)
- PARP14 (poly(ADP-ribose) polymerase family member 14)
- TPT1 (tumor protein, translationally-controlled 1)
- FTL (ferritin light chain)
- LAMB3 (laminin subunit beta 3)
- RPL35A (ribosomal protein L35a)
- IFI6 (interferon alpha inducible protein 6)
- PTMA (prothymosin alpha)
- SOX4 (SRY-box transcription factor 4)
- WSB1 (WD repeat and SOCS box containing 1)
- IFI16 (interferon gamma inducible protein 16)
- EXT1 (exostosin glycosyltransferase 1)
- LPP (LIM domain containing preferred translocation partner in lipoma)
- HSP90AA1 (heat shock protein 90 alpha family class A member 1)
- RNF213 (ring finger protein 213)
- MDK (midkine)
- CSTB (cystatin B)
- RPL34 (ribosomal protein L34)
- HLA-B (major histocompatibility complex, class I, B)
- MX2 (MX dynamin like GTPase 2)
- CCND1 (cyclin D1)
- ISG15 (ISG15 ubiquitin like modifier)
- TM4SF1 (transmembrane 4 L six family member 1)
- ZBTB20 (zinc finger and BTB domain containing 20)
- CD2AP (CD2 associated protein)
- IFIH1 (interferon induced with helicase C domain 1)
- FBXO34 (F-box protein 34)
- STAT1 (signal transducer and activator of transcription 1)
- BZW1 (basic leucine zipper and W2 domains 1)
- HSPB1 (heat shock protein family B (small) member 1)
- VCL (vinculin)
- PGBD5 (piggyBac transposable element derived 5)
- S100A10 (S100 calcium binding protein A10)
- ETV6 (ETS variant transcription factor 6)
- RPLP1 (ribosomal protein lateral stalk subunit P1)
- H1-0 (H1.0 linker histone)
- IFIT3 (interferon induced protein with tetratricopeptide repeats 3)
- RPS24 (ribosomal protein S24)
- IFITM3 (interferon induced transmembrane protein 3)
- RAI14 (retinoic acid induced 14)
- RPS21 (ribosomal protein S21)
- IFITM1 (interferon induced transmembrane protein 1)
- GNAS (GNAS complex locus)
- RPS29 (ribosomal protein S29)
- LY6E (lymphocyte antigen 6 family member E)
- PPP2R3A (protein phosphatase 2 regulatory subunit B''alpha)
- ARHGAP20 (Rho GTPase activating protein 20)
- HLA-A (major histocompatibility complex, class I, A)
- RPS25 (ribosomal protein S25)
- PALLD (palladin, cytoskeletal associated protein)
- MAP3K13 (mitogen-activated protein kinase kinase kinase 13)
- SH3KBP1 (SH3 domain containing kinase binding protein 1)
- LMO7 (LIM domain 7)
- RPL23 (ribosomal protein L23)
- EIF2AK2 (eukaryotic translation initiation factor 2 alpha kinase 2)
- CD63 (CD63 molecule)
- SP100 (SP100 nuclear body protein)
- TEAD1 (TEA domain transcription factor 1)
- RIGI (RNA sensor RIG-I)
- RBM47 (RNA binding motif protein 47)
- EIF1 (eukaryotic translation initiation factor 1)
- SLC20A2 (solute carrier family 20 member 2)
- CAVIN1 (caveolae associated protein 1)
- ZNF217 (zinc finger protein 217)
- RPL38 (ribosomal protein L38)
- PSME2 (proteasome activator subunit 2)
- RRBP1 (ribosome binding protein 1)
- FNIP1 (folliculin interacting protein 1)
- IFIT2 (interferon induced protein with tetratricopeptide repeats 2)
- GOLGB1 (golgin B1)
- HSPA8 (heat shock protein family A (Hsp70) member 8)
- RPLP2 (ribosomal protein lateral stalk subunit P2)
- CDKL5 (cyclin dependent kinase like 5)
- DDX60 (DExD/H-box helicase 60)
- ARHGAP5 (Rho GTPase activating protein 5)
- MACC1 (MET transcriptional regulator MACC1)
- COXFA4L3 (cytochrome c oxidase associated subunit FA4L3)
- AP3B1 (adaptor related protein complex 3 subunit beta 1)
- AHNAK (AHNAK nucleoprotein)
- LIMCH1 (LIM and calponin homology domains 1)
- RAD51B (RAD51 paralog B)
- ENO2 (enolase 2)
- RPS13 (ribosomal protein S13)
- F3 (coagulation factor III, tissue factor)
- ARHGEF3 (Rho guanine nucleotide exchange factor 3)
- S100A6 (S100 calcium binding protein A6)
- NAV2 (neuron navigator 2)
- MYL12B (myosin light chain 12B)
- RPS15 (ribosomal protein S15)
- F11R (F11 receptor)
- TNFRSF21 (TNF receptor superfamily member 21)
- MKI67 (marker of proliferation Ki-67)
- PTPRK (protein tyrosine phosphatase receptor type K)
- H3-3B (H3.3 histone B)
- RALGPS2 (Ral GEF with PH domain and SH3 binding motif 2)
- PDLIM5 (PDZ and LIM domain 5)

Set: Allopurinol_NCI-H2347
Allopurinol perturbation in NCI-H2347 cell line (Tahoe Therapeutics)
